Organism: Homo sapiens
Source: Enrichr library RNAseq Automatic GEO Signatures Human
Set type: genes differentially expressed between conditions of a GEO RNA-seq study

Up-regulated or higher (250):
LIMK1, KRT8P46, LSS, STAM, MMP15, SCIN, BAG1, STON2, DOCK4, CELF2, GNPDA1, FLCN, NRROS, POP7, STEAP1B, TTLL12, EMP1, FTH1P23, HPCAL1, ZBTB45P2, DMKN, TJP2, INF2, BAIAP2L2, ITPRIPL1,
FJX1, MLPH, CA12, RAD9A, PNP, VEGFB, AVL9, SLC38A7, ZFYVE26, AP5Z1, FZD8, RIMBP3B, CD276, LAMA3, CTSA, DUS3L, DRC12, TMEM171, TUBB3, MBP, ARRDC4, F2R, NAV2, THSD4, PALM2AKAP2,
CDK4, SHC3, TPP1, RBM19, PPP1R37, ITGB3, PLA2G12AP1, PGP, HERC2P8, SLC12A2, UCP2, CLCN4, ADAMTS4, IFI30, PTPN3, MMP2, CTNS, E2F2, FADS2, TXNIP, PRR5L, GPM6B, MME, CX3CL1, FOXRED2,
ATP13A3, SLC43A3, FBXO10, YBX1P1, BMPR1B, RPS6KA4, SLC25A34, SIGLEC15, LAMA1, CTD-3074O7.11, KIAA1671, ACSL1, TOLLIP, SFR1, TLNRD1, ABHD5, TCF7, FAAP24, FADS1, UTP25, CNDP2, EGLN2, MCTP1, SLC43A1, TSC1,
KIT, PAQR4, LYST, SPP1, CABLES2, MCOLN1, ZNF696, ITPR3, WI2-1896O14.1, PFN1P4, CARS2, ATP6V1C1, IL24, RAB3IL1, CLUH, IRAK1, PNMA6A, FST, VPS18, AP1M1, RPP25, MROH1, ADORA2B, RAB29, DOCK10,
GPR17, DCBLD2, DPP7, RAB6B, RRAGC, RP11-231C14.4, ENTPD7, ENO2, DRICH1, ABHD16B, CTSK, GBA1, VAC14, COA7, ABI3BP, IL1RN, AKAP12, LDLR, SCG2, LYSET, NPC1, MMP1, DHCR24, RREB1, PBX3,
FLVCR2, NCR3LG1, PSEN2, PROS1, TGFBRAP1, IGFN1, EPAS1, LRP8, RASGRF2, AL022397.1, PTGES, TATDN2P2, SLC29A1, RP11-231C18.3, C1orf159, CLCN7, CDCP1, OLFML2A, FNIP1, ANK2, FMNL2, ZNF440, MCOLN3, AJAP1, SLC66A1,
SLCO4A1, POMGNT2, POLR1G, AIFM2, CLDN4, AGAP2, HSD3B7, UAP1L1, TEX10, NIBAN1, NFATC2IP, ABL2, SYNE1, GGA2, FABP7, RHOBTB2, ABHD11, CLN6, KIAA1217, PRKAA2, BLK, AHNAK2, SMIM10, STRIP2, KREMEN2,
OTUD3, PCYT2, IGF2R, CD22, CPNE7, STX3, SOAT1, NPC2, CD55, HS1BP3, AMDHD2, SLC4A2, GPR156, SLC5A6, GPNMB, HMGA2, CDK2AP2, SLC38A12, DRGX, TRMT61A, ADRB2, RP11-435I10.4, CREG1, CDKL1, OSBPL8,
RRAGD, SNX32, RBM14, HSD17B7, SNX8, WDR81, DPP4, SLC6A15, ORC1, MAPKAPK3, SQSTM1, DUSP10, AFAP1L1, FASN, CLCN5, PTGER4, SELPLG, LPIN1, LBX2, SVIL, SLC35B4, KLHL21, TPD52, ACP5, HERC2P5

Down-regulated or lower (250):
AASDH, ABCA8, ABHD14B, AC026348.1, AC112497.1, AC241585.1, ADAMTS10, ADAMTS2, ADM2, AGAP10P, AHSA2P, ALDH1L2, ALDH2, ALDH3A2, ALDH6A1, AMZ2, ANKRA2, ANKRD24, APPL2, ARL3, ARRDC3, ATF4, ATP6V1G2, AZI2, B3GNT4,
BBC3, BBS1, BCKDHB, BCO2, BEND6, BGN, BTBD8, BTG2, CASTOR1, CAT, CAVIN2, CBS, CBY1, CCDC80, CCN1, CCNG1, CCNG2, CD200, CEP85L, CHAC1, CLNS1A, COL1A1, COL1A2, COL3A1, COL4A3,
COL5A1, COL5A2, COL8A1, COL9A2, COX15, CRABP2, CSNK1A1, CSNK1G3, CTC-435M10.3, CTNNAL1, CTXN1, CWC27, CYP2T1P, DDIT4, DEMA1, DHRS3, DIO2, DIXDC1, DNAJC18, EIF1B, EIF3E, EIF4A2, ELN, EPHA4, FAHD2CP,
FAM135A, FAS, FBLN2, FBXL5, FBXO22, FGF2, FGF9, FGFR2, FHL1, FKBP7, FSTL1, GALNT5, GATA6, GCLM, GGPS1, GLT8D1, GPT2, GSDMB, GSDME, GSTA4, H2AC19, HAMP, HAP1, HLA-DMB, HR,
HSDL2, IER3, IFNGR1, IFT38, IGFBP6, IL15RA, IL1A, IL1B, IMMP2L, ING4, INO80B-WBP1, IP6K2, IRF2BP2, IRF2BPL, JDP2, JUP, KCND1, KCNT2, KIAA0408, KIAA1755, KIZ, KLHDC2, KRT34, KRTAP1-5, LAMA2,
LCA5L, LDB2, LRRC24, LST1, LUM, LXN, MACROD2, MAGED4, MBNL2, MCHR1, MDM2, MEIS1, MEX3C, MFAP4, MFF, MGARP, MKX, MLLT3, MPP1, MPP7, MRPL45, MYCBP, NAAA, NEDD1, NINJ1,
NKX6-1, NLGN1, NLGN4X, NONOP2, NPIPA1, NPY4R, NQO1, NUAK2, ODAD2, OMA1, P4HA1, PCDHGB3, PCMTD1, PDCD4, PDE1A, PELI2, PLK2, PLPPR3, PRKCI, PRR15, PSG5, PSG7, PSMD10, PTER, PTGR3,
PTGS2, PYCR1, RAP2B, RASSF9, RBMS3, RDH10, RECK, RNF112, RNF207, ROCK1P1, ROM1, RP11-111F5.5, RP11-468E2.1, RP11-651P23.4, RP11-96C23.11, RPL29P19, RPL4P6, SAMTOR, SCFD1, SCN2A, SDC4, SEMA3B, SERPINB7, SERPING1, SERPINH1,
SESN2, SEZ6L2, SHROOM3, SLC44A1, SLC7A11, SLIT3, SOCS5, SOX11, SPARC, SPATA18, SPATA25, SPATA7, SSPN, STAT4, STMP1, STON1, SUDS3, SUPT7L, SUSD2, SYT12, TAS2R14, TBL1XR1, TCEA3, TCIM, TCP11L2,
TLCD4-RWDD3, TMEM216, TMEM267, TMEM68, TMEM91, TP53, TRIM16, TRIM22, TRIM34, TRIM5, TRMT13, TTLL1, TUBE1, VIT, VLDLR, VMP1, VNN3P, WDR41, WNT5A, XXYLT1, YPEL2, ZMYM2, ZMYM5, ZNF32, ZNF467

Gene set: Metformin Induces Chromosome Reorganization GSE104458 1
Study: GSE104458
